molsidomine-5426
Homo sapiens, Harmonizome dataset CMAP Signatures of Differentially Expressed Genes for Small Molecules

Set type: small molecule perturbation
Association: gene-small molecule associations by differential expression of gene following small molecule perturbation
Measurement: gene expression by microarray

Increased expression (98):
AKAP8L, DPF1, APLP1, HOXA10, GSTA3, RNF17, SH2D3A, CACNA1A, CAMK1, KDM8, GNPTAB, LIME1, BCAM, ALOX15, ZCCHC24, ZNF76, ATXN8OS, IFI44L, CFHR4, ESRRA, SPAG8, CD52, CRMP1, ACAA2, CLEC4A,
SLC35E2A, BAIAP3, SCG2, RBFOX1, FOXG1, PCDHGA11, CYP4F11, HPX, CFAP45, PLEKHO2, DCTN2, RIF1, MGAT3, FSTL3, MAPT, LILRA1, ING4, VCAN, PON1, BIN1, PDE6B, OR2B6, CTSS, HGFAC, LOC644450,
SEMA6B, TM4SF4, ITM2C, NR3C1, PLEKHG3, IRF5, STK11, SOS2, PTCRA, SLC24A3, MST1L, RAD52, SLFN12, MST1, CACNA1D, NOTCH4, H4C5, IFIT1, PARVA, CDC42EP3, OASL, ADTRP, GFER, TENT5C, PLSCR4,
CYBRD1, KLF6, STARD3, SVEP1, ABCA2, SLC1A1, TMPRSS11D, FRZB, ZNF639, NKX3-2, SOX9, TBX5, GBP1, RMND5A, TNFRSF11B, IGKV3-20, MMP15, DOCK5, ZNF287, CNOT3, KYNU, ARC, TMEM212

Decreased expression (98):
ABI3BP, ACTG2, AFF4, AKIP1, AKR1B1, ALOX12P2, ARHGEF17, B3GALT4, CBR4, CENPO, CES3, CIDEC, CLCN6, CLDN15, CLDND1, CLGN, CORO2A, CORT, CRY2, CRYBB2P1, DBF4B, DMTN, DRC9, DSCAM, EDAR,
ERN2, EXO5, FGD1, GAB2, GADD45G, GAMT, GDAP1, GLB1L, GPR143, GPR27, H1-3, H1-4, H3C2, H4C3, HERC4, IFI6, IFT140, IGFBP6, KCNN4, LMNB1, LRRC20, LYPLA2P1, LYRM9, MANBA, MFAP2,
MGC12488, MRPS18C, NAA80, NHEJ1, NIPAL2, NME5, NOD1, NOL10, NOL12, NPIPB15, OAS3, ODAD2, PCDHA9, PCDHB13, PDE12, PIGH, PIGZ, PODNL1, PPT2, PRICKLE3, PSG4, RAB30, RASAL1, RNASEL, RNF126P1,
RWDD3, S100A9, SCGB2A2, SIX1, SLC16A10, SLC5A5, SLN, SPON2, SPSB1, SRD5A3, SYBU, TAF4B, TGFBR3, TH, TRIM25, TRIM36, TRMU, USP27X, WDCP, WLS, ZNF254, ZNF492, ZNF767P
